# Phenacetin-619 mg/kg in Corn Oil-Rat-Kidney-5d

Organism: Rattus norvegicus
Source: Enrichr library DrugMatrix
Set type: genes differentially expressed in rat or human cells and tissues after a compound
Resource: https://ntp.niehs.nih.gov/drugmatrix/

Up-regulated or higher (260):
Abcb10, Abcc1, Abcc4, Abi1, Acp2, Acta2, Adap2, Add3, Adipor2, Adora3, Agtrap, Ahdc1, Alcam, Alpk3, Anp32a, Arhgef12, Asic3, Asxl1, Atp2b1, Atp6v1a, Atp6v1c1, Avpr2, Baat, Bach1, Banf1,
Bcr, Bgn, Bmpr1a, Bmpr2, Brd2, Ca2, Camk2g, Camk2n1, Capn15, Casr, Cavin1, Cblb, Cbx6, Ccdc86, Ccng1, Ccnt2, Cd47, Cdc42, Cdc50a, Cdk19, Cdkn1c, Chd4, Chd7, Chst10, Cideb,
Cisd2, Clcn1, Cldnd1, Clic2, Cnot7, Copz1, Cpd, Cpne3, Creg1, Csad, Csde1, Ctsl, Cul3, Cxxc5, Cyp26b1, Cyp51, Dao, Dapk1, Ddx24, Ddx6, Desi2, Dgkg, Dnajb9, Dnajc3, Dusp2,
Dyrk2, Ednrb, Eif3a, Enpp1, Eps8, Erg, Espn, F5, Faap24, Fhip2a, Fos, Foxa3, Fst, Gadd45a, Galm, Galnt2, Gapvd1, Gda, Ghdc, Gldc, Glod5, Glul, Gpatch8, Gpr21, Gsta2,
Gstm1, Gstt3, Hectd1, Hip1, Hipk2, Hmga2, Homer2, Hrg, Hspa5, Ibsp, Id4, Inhbe, Ints13, Ipmk, Irf2bpl, Itm2c, Jade1, Jmjd1c, Kdm5b, Klf4, Klf6, Klf7, Klf9, Kmt2e, Kmt5a,
Lamp2, Lman1, LOC682217, Lrp6, Maf, Mag, Magt1, Man2a1, Map3k12, Mau2, Mecom, Med1, Mef2a, Mgat3, Mmp2, Mpp1, Mrpl18, Mrpl28, Mrpl43, Mrpl45, Mrps5, Msi2, Msl2, Mtdh, Mtmr9,
Mxd4, Mycbp2, Myo9b, Nf1, Nfib, Nlgn2, Nptxr, Nr2f2, Nsmaf, Nt5e, Nup214, Oxr1, P4ha1, Pabir1, Paics, Palm2akap2, Pals1, Papola, Papss1, Pcmtd2, Pcsk7, Pdia3, Pdlim5, Pdpk1, Pecr,
Pgap2, Pgap6, Pigr, Pkd2, Plagl1, Plpp3, Popdc2, Ppargc1a, Ppp1r1a, Ppp3ca, Ppp4r3a, Prlr, Prph, Psma4, Psmd4, Ptprj, Pts, Pum1, Pxmp4, Qki, Rab8b, Rabl6, Rai14, Rassf5, Rbm25l1,
Rbms3, Rbsn, Rcor1, Rfx1, RGD1563521, Rnf166, Rpp14, Sars1, Sc5d, Scn4a, Secisbp2l, Sert1, Sertad2, Slc17a5, Slc25a30, Slc4a1, Slc4a4, Slc7a12, Smad5, Spon1, Spop, Srrm2, Stat3, Stt3b, Stx7,
Dst, Syt17, Tacr1, Tcf4, Tln2, Tmed7, Tnf, Tob2, Top1, Tor1aip1, Tpp1, Trappc5, Trio, Trrap, Tsc22d4, Tsn, Tspyl4, Txnip, Ube2b, Ube2g1, Usp2, Usp7, Utp3, Uty, Vapb,
Vdr, Vps51, Wbp1l, Wdfy1, Wdr37, Xylb, Ybx1, Ybx3, Zbtb7a, Zfp36l1

Down-regulated or lower (340):
Aadat Abhd14b Abhd17c Acaa1b Acaa2 Acadl Acadm Acadvl Acox1 Acsm2 Acy1 Adss2 Auh Agxt2 Akr1a1 Aldh6a1 Amfr Ankrd13c Anp32e Anpep Anxa1 Ap2m1 Apcs Apoo Atp1b1
Atp5f1a Atp5f1c Atp5f1d Atp5mc1 Atp5mc2 Atp5mc3 Atp5pb Atp5po Atp6ap2 Atp6v0e2 Bckdhb Bdh2 Bex3 Bkgd Bri3 Bsg Btbd1 Btf3 Bzw1 C18h18orf32 C1qbp Calb1 Calm2 Calm3 Calml4
Ccni Cd63 Cd74 Cela1 Ces1c Chd1l Chpt1 Churc1 Ciapin1 Cib1 Cisd1 Cisd3 Clpx Cltc Cltrn Cmbl Cmpk1 Cndp1 Cnn3 Coa5 Col4a1 Col4a5 Cops9 Cotl1 Cox7a2l
Cox7b Cpt1a Crat Crtap Cryz Csrp1 Cstb Cubn Cx3cl1 Cxcl12 Cyb5a Cycs Cyp2e1 Dcxr Ddc Decr1 Defb1 Degs1 Dio1 Dmgdh Dnaja2 Dpp4 Dpp7 Dram2 Dstn
Dusp3 Eci3 Egf Eif4a1 Eif4g2 Eif5 Enpep Entpd4 Epcam Esd Ethe1 Etnk1 Ezr Fbln5 Fbp1 Fbxw5 Fh Fmo1 Fmo3 Folr1 Fth1 Fxyd2 G0s2 G6pc1 Galnt11
Gamt Gatm Gc Gclc Gclm Gdi2 Ggh Gnb1 Gpx3 Grhpr Grpel1 Gstp1 Gucy1b2 Guk1 Haao Hacl1 Hadh Hadhb Hexa Higd2a Hnmt Hnrnpk Hprt1 Hsbp1 Hspa8
Hspe1 Iah1 Idh3g Igfbp5 Inmt Itpa Jun Kgd4 Khk Kiaa1191 Klk1b3 Pnp Krt7 Lactb2 Lamtor1 Ldha Ldhal1 Ldhb Ldhd LOC100910973 LOC103690178 LOC302085 LOC690109 Lrpap1 Lyz2
Maf1 Mat2b Mdh2 Mesd Mgat4b Mgp Mgst1 Micos10 Mif Mpc1 Mrfap1 Mrpl15 Mrpl17 Mrps23 Mrps33 Mrps35 Msrb1 Mtmr6 Myh9 Nap1l4 Nat8f3 Ncbp1 Ndfip1 Ndrg1 Ndufa3
Ndufa5 Ndufb10 Ndufb11 Ndufb5 Ndufb8 Ndufs7 Nedd8 Nfe2l2 Nherf1 Nipsnap1 Nit1 Nit2 Nme2 Nnt Npc2 Nrep Nudt4 Oxa1l P4hb Pah Pbld1 Pcbp1 Pccb Pck1 Pgam1
Pgk1 Pgrmc1 Phb2 Pkig Plac8 Plekhb2 Plpbp Plrg1 Pnpla2 Pnrc2 Pold4 Ppp1cc Prdx1 Psat1 Psph Ptgr2 Pttg1ip Pyroxd2 Rab11a Rab11b Rab17 Rab29 Rack1 Rarres2 Rbm39
Rbp1 RGD1561181 RGD1564906 Rida Rnasek Rpl10 Rpl23 Rpl29 Rpl32 Rpl39 Rpl6 Rps11 Rps15 Rps17 Rps20 Rps3a Rps6 Rps8 Rpsa Rraga RT1-Da Samm50 Sar1b Scoc Sdcbp
Sdhb Sdhd Sec31a Selenof Selenop Sephs2 Serf2 Serp1 Slc19a1 Slc22a1 Slc22a18 Slc22a2 Slc25a10 Slc25a3 Slc27a2 Slc37a4 Slc3a1 Slco1a1 Smagp Smim7 Snw1 Snx3 Snx5 Snx6 Sod1
Sparc Spcs3 Spp2 Sptbn1 Srsf5 Stmn1 Sub1 Suclg1 Sult1c2a Sumo3 Taldo1 Tbca Tcp1 Tff3 Tgm2 Tgoln2 Thnsl2 Tm9sf2 Tmbim6 Tmed2 Tmem14c Tmlhe Tpm4 Tpt1 Tsc22d1
Tspan3 Tst Txn1 Ugdh UGT1A6 Umod Uqcrc2 Uqcrh Use1 Uso1 Vmp1 Vps29 Wdr1 Zfand6 Zfp638
